Set: CPC005 A549 24H-etoposide-10.0
Species: Homo sapiens
Database: Enrichr library LINCS L1000 Chem Pert
Set type: genes differentially expressed after treatment with a drug or compound
Resource: https://clue.io/

Up-regulated or higher (100):
ABCF2, ACVR1, ADAP1, AEN, AFM, AGER, AKT3, ALDH8A1, ANGEL2, ANK1, APOE, ARL4A, ARMC6, ATF7IP, BCL6, C6orf62, CA3, CALCB, CAPZA2, CCDC177, CCDC25, CCHCR1, CD4, CDH8, CEP76,
CEP83, CFLAR, CLDND1, CLEC10A, CLEC4A, CNOT1, CNPPD1, CRK, CRY2, CUL4B, DDB2, DDIT4, DGCR6L, DICER1, DPM2, DTX2, DYRK2, EDEM3, EIF3B, ELAVL2, EMG1, ENC1, ENTPD4, EPRS1, ERAP1,
ETV2, FBLN1, FBXO24, FEV, FFAR2, FOXC2, FOXL1, GAPDH, GDF10, GNG5, GNL3L, GPHN, GTF3C5, HDAC6, HEBP1, HECTD4, HEXB, HLF, HLTF, HRC, HTR3A, IL16, ITGAE, JPT2, LIG3,
LMO4, LOXL1, MAGI1, MYO1F, NFATC3, NOL3, NOP14-AS1, NOX4, NR1H2, P4HTM, PKP3, PTPN6, RASGRF1, SLC25A46, SND1-IT1, STAT3, STOML2, STXBP1, TATDN2, TMEM186, UBE2C, USP19, ZKSCAN4, ZNF783, ZSCAN12

Down-regulated or lower (190):
ABHD2, ACADL, ACOT13, ACRV1, ACTA1, ACTB, ACTR5, ADAM5, ADAMTS7, ADCY1, ADGRE3, ADGRF5, ADSL, AGL, AGXT, ALAD, ALOX12, ALOX12B, ALOX5, AMBRA1, AMH, ANKHD1, ANKLE2, ANKRD12, ANKRD27,
ANXA5, AP3S2, AP4S1, APAF1, APEH, APP, APPBP2, AQP1, ARHGAP15, ARHGAP26, ARHGDIB, ARHGEF10, ARHGEF40, ARIH2, ARL1, ARMC8, ARMCX5, ARSB, ASB1, ASB8, ASNS, ASPH, ASTN1, ASXL1, ATP5MJ,
ATP6AP2, ATP6V0A2, ATP6V1D, AURKA, BABAM2, BACH1, BAD, BCKDK, BICC1, BTN3A1, BTNL2, BZW1, C2CD2, C7, CALU, CAMSAP1, CAPNS1, CAPRIN1, CASP10, CCDC33, CD47, CD7, CD84, CD86, CDC123,
CDC16, CDH18, CDKL3, CDKL5, CEND1, CENPA, CEP72, CES3, CETP, CHKA, CHRNA4, CHRNG, CIAO3, CIC, CLDN11, CLDN9, CLEC5A, CLN3, CNIH1, CNOT2, COA1, COL4A6, COL5A1, COX5B, CYP2D6,
DAXX, DBN1, DCAKD, DEGS1, DLX4, DUSP3, EED, EFNB1, EGFR, EIF4EBP1, EIF4G1, ELMO1, ELOVL5, ENOPH1, EPB41L1, ERI2, FERMT2, FGF18, FGFR2, FIRRM, FOLH1, FRAT1, FRAT2, FUBP1, FXYD3,
GABRA5, GABRG2, GAS7, GAST, GDF2, GFI1B, GFRA3, GK, GLP2R, GMIP, GMPR2, GNAS, GNB3, GORASP2, GPAA1, GPATCH3, GPLD1, GPR25, GPX7, GTF2A1, GTF2E2, GUCA2B, GUCY1A2, H2AC6, H2AC8,
H2AZ2, H2BC5, HAL, HNRNPC, HPCA, HROB, IKBKE, IL1B, IPO7, ITGB3, JMJD6, KHDC4, KIF14, LAGE3, LDAH, LSR, MYL9, NENF, NR2F6, ODAD2, OXCT1, PAFAH1B3, PARP2, PNLIPRP2, PPID,
PSME2, PTPRC, RAB27A, RPN1, SACK1E, SATB1, ST3GAL6, STAT5B, TFDP1, TIMM17B, TRAM2, UBE2A, UTP25, WASF3, ZC2HC1C
